Organism: Homo sapiens
Source: Harmonizome dataset Carcinogenome Chemical Perturbation Carcinogenicity Signatures
Set type: small molecule perturbation
Association: gene-small molecule perturbation associations by differential expression of gene following small molecule perturbation
Measurement: gene expression by L1000 assay

Increased expression (94):
MLLT11, GPER1, STAP2, ADRB2, SLC27A3, TATDN2, MNAT1, CXCL2, RPL39L, MYLK, ADGRE5, LAGE3, MSRA, CCNF, LYN, P4HTM, JADE2, CCL2, PNKP, PEX11A, LPAR2, KCNK1, RAB11FIP2, GATA3, MOK,
ABHD6, VGLL4, GDPD5, MICALL1, PPARG, NR1H2, CELSR2, NOL3, PDZK1, GPATCH8, TIAM1, ZNF589, SNX7, NCALD, SATB1, CDPF1, PHF2, GNAI1, MAP7, DYNLT3, RPS6KC1, WDR7, MAP4K3, NUDT9, PLSCR3,
TAF1A, FZD7, TMEM14A, PLA2G2A, CA3, ADAM10, POLD3, PTER, ANO1, CUL4A, CCL8, R3HDM2, CARTPT, SUSD6, GPHRA, FIRRM, MRPS30, TIMM8A, ASXL2, ALG11, MKNK1, PIAS3, SETBP1, GULP1, ALCAM,
CSRP3, PDE4B, CT55, CPB1, NPY1R, MYH2, CYB5R1, NAV3, SLC39A6, TRIM13, SYNJ2BP, JAK2, AGTR1, FZD10, ELF2, APOBEC3C, CAPRIN2, HAUS3, VPS13A

Decreased expression (172):
PPP2R3C, GNAS, RFC2, POLR2I, TUBB6, THAP11, RPIA, NCK1, PGAM4, ZDHHC6, CDC20, NT5DC2, ITGAE, KDM3A, HSD17B11, ZNF586, CNDP2, NUP85, TRIB3, TM9SF3, DNAJA3, FAIM, CCNB1, RPS5, CHMP4B,
PFKP, TLR4, SNX11, PKIG, TARBP1, YME1L1, WASHC4, ACAA1, FAU, TLCD3A, FBXL12, TMSB10, RPS12, RPS29, SUMO4, KCTD2, CRK, FAM216A, RPP30, ATP5PD, MRPL58, RPS8, B2M, RPL35, RPS9,
RPL27, ATP6V0E1, LZTS3, CDR2L, PSMA6, MAPK13, MRPS7, RPS27, RPL38, NABP2, LLGL2, NT5C, PCNA, BUD23, HLA-A, RPL21, TBCB, RPS4X, RPS11, SNRPG, RPLP0, RPL41, RPL36, RPL37, CTNND1,
ARMC6, PCP4, VPS9D1, TBCA, PRRG4, SLC12A8, DEAF1, YBX1, CNBP, RASAL1, RPL18, NETO2, RPS4Y1, SNCA, RPL30, PCBP3, PPP1R14D, TPT1, IPCEF1, COX6B1, RPS3A, RHEB, RPL10A, RPL9, ARPC3,
CD82, RPS13, RPS25, APRT, RPS19, BLNK, HMG20B, UBC, SLC34A2, CLDN4, B4GALT2, ADI1, JPT1, CAP1, CCL20, RPS16, DHX32, RPS15, EIF4H, CHCHD2, RPS18, ZNF430, RPL12, CWF19L1, FNTA,
HLA-C, ADORA2B, MRPL18, ZNF146, RPLP1, ATP9A, CMPK1, KRT4, ZW10, ATP5PF, NDUFB2, RPL23A, RPL3, CTSD, RPL8, ERV3-1-ZNF117, PPP2R5E, MMP7, KRCC1, CHMP1A, ACTG1, UBL5, MMS19, EYA4, RPL7A,
GRB2, IL10RB, TIMM8B, EEF1A1, RPL7, SLC35G2, TLE1, RPS27A, RPL32, ATP5PO, RGS2, AVPI1, U2AF2, RPS10, EGF, LDHC, NCOA4, AOPEP, ARMC7, SLC16A3, SYT17, TALDO1

Gene list: CRCGN014_HEPG2_24H:A22
phthalamide 40.2 um perturbation at 24 h in HEPG2 (Carcinogenome)
